Silenced gene: MIXL1
Species: Homo sapiens
Database: CM4AI KOLF21J CRISPRi Gene Perturbation Atlas, Harmonizome

Up-regulated genes (240):
ABCA4, ACE2, ACP4, ADAMTS18, ADGRF1, ALOXE3, ALX4, AMDHD2, ANGPTL5, ANKRD45, ANKRD62, APOBEC1, ARID5A, ARL11, ARMCX6, ARX, AVPR1B, B4GALNT3, BDP1, BMP6, BPIFB3, BRDT, C11orf65, C1orf141, C2orf66,
C6orf163, CAPN9, CCDC190, CCR9, CD248, CDH10, CDH17, CEACAM20, CELF6, CFAP100, CFHR4, CGAS, CHIT1, CHRD, CHRM4, CHRND, CIB2, CNDP1, COL6A5, COX7B2, CPSF1, CRPPA, CSAG2, CSPP1, CTSF,
CWF19L2, DCAF15, DDX5, DEDD2, DLK1, DLX3, DMBX1, DNAH12, DPF3, DRD3, DUSP29, DYNLRB2, EBF2, EEF1AKMT1, EFCC1, EGR2, EMCN, ENO2, ENPP6, ERFL, ERLN, ETV3L, ETV7, EVPL, EYS,
FAM86B1, FAM9C, FBXO40, FGFBP2, FNDC11, FNDC9, FSBP, GABBR2, GABRB2, GARIN3, GJB1, GNG8, GNRHR, GOLGA8R, GPR52, GPR68, GPRC6A, GRXCR2, GSDMA, GSTA2, H3-5, HACD4, HIGD1C, HMGB4, HMX1,
HNF1A, HR, HTR1B, IBSP, ICAM2, IDI2, IFT74, IL12B, IL2RG, IMPG1, ITGAM, IZUMO1, KDELR2, KIAA1217, KLRK1, KRTAP13-4, LARP7, LAX1, LEP, LIAT1, LPA, LRFN2, LRRN4CL, LSM12, MAB21L3,
MAGEB17, MATCAP1, MEOX1, MESP1, METAP2, MOV10L1, MR1, MS4A6E, MSLN, MTNR1B, MUC13, MUC15, MUC22, NANOS2, NAV1, NCAM1, NCF4, NEU4, NOL4L, NOP9, NOTCH2NLB, NPBWR1, NREP, NTN5, NUP155,
NUTM2G, NXPE4, OR4M2, OR6J1, OR7C1, P2RX6, PAX5, PCDHA3, PCDHB16, PCDHB6, PCGF5, PCYT2, PF4V1, PKDREJ, PLA2G6, PLCB3, PLCZ1, PMP2, POTEF, PPP4R1, PRDM12, PTGDR2, PTGDS, RAB3IL1, RBM23,
RNF208, RPAP2, RPE65, RSF1, RSPO3, S100Z, SAMD15, SCRT2, SEPTIN14, SIM2, SLC25A31, SLC2A2, SLC35F5, SLFN14, SLITRK1, SMPD3, SPACA3, SPATA31F3, SPDEF, SPDYE6, SPOPL, SQOR, SSMEM1, STK3, STYXL2,
TADA2A, TANK, TAS2R43, TBCCD1, TBX1, TDRD1, TENT5C, TEX46, TEX9, TFE3, TIGIT, TIMP2, TLR4, TMA7B, TMEM176B, TMEM204, TMEM235, TMEM236, TMEM238L, TMEM31, TMEM82, TMPRSS13, TNR, TPO, TPPP3,
TRIM7, TRPV5, TTLL6, TUBB8, UBE2G2, UBXN10, UFM1, UGP2, VMA21, WASHC2C, WDFY4, WDR70, WNT11, ZBED6, ZNF518A
